Organism: Homo sapiens
Source: Enrichr library LINCS L1000 Chem Pert
Set type: genes differentially expressed after treatment with a drug or compound
Resource: https://clue.io/

Up-regulated or higher (49):
ABCC5 ADH5 AGL AKR1C2 BIRC2 CALCRL CAMK2B CAPN10 CCL5 CCNA2 CD63 CELA2B CLASP2 CLEC4A COQ8A CYTH2 DECR2 DNMT3L DPT EBP EHMT1 EI24 ELP4 ERG28 FBXL15
FRS2 GAR1 GNL3L GPER1 GREM2 GTF2E2 GTF2F1 GTF2H3 GYS1 HIC2 HK1 HNRNPH2 ITGAE NFKBIB NOTCH1 ODAD2 OXA1L PROS1 PRP4K SYNE2 TANK TRIM13 VCAM1 WIPI1

Down-regulated or lower (23):
AAGAB, ANGPT2, CALM1, CCND2, CD320, CDK10, CEP85, CPNE3, DLGAP1, DSN1, EED, FAM149B1, FKBP4, ID4, ME2, NRG1, NUSAP1, PKLR, SPEN, STMN1, ZSCAN5A, ZSWIM1, ZXDB

Gene list: CPC016 MCF7 6H-wortmannin-10.0
